Gene list: 3hr allopurinol
Species: Rattus norvegicus
Database: Enrichr library TG GATES 2020
Set type: genes differentially expressed in rat or human cells and tissues after a compound
Resource: https://toxico.nibiohn.go.jp/english/

Genes (67):
Dock11, Slc34a2, Rtp4, Bmal1, Srsf1, Cpb1, Slfn3, Efna5, Gpsm2, Isg15, Med13, Kmt2e, Fam111a, Ly6e, Oasl2, Pira2, Ier3, Tnfaip3, Lrrn4, Id2, Tef, Mcm10, RT1-S3, Osgin1, Ifit3,
Rffl, Kcnj15, Tmem252, Cyfip2, LOC100366216, Irf9, Shcbp1, Lgals3bp, Acsm5, Lox, LOC100912622, Rprm, Frzb, LOC100911030, Acsm2, Itga6, Mpeg1, Cyp3a9, Spink1, Gimap4, Mfap3, Gstt3, Mid1ip1, Hycc2, Crls1,
Ms4a6a, LOC100910660, Cdkn1a, Chka, Ccnb1, Ddx60, Irf7, Ednra, Gpnmb, Mx2, Junb, Mx1, Usp18, Rassf6, Oas1a, Egr1, Cry1
